# ZSCAN16

Organism: Homo sapiens
Source: CM4AI KOLF21J CRISPRi Gene Perturbation Atlas, Harmonizome

Up-regulated genes (200):
ABCA6, ABCB11, ABCD2, ACACB, ADAM7, ADGRE3, ADRA2C, AKR1B10, ALDH7A1, ANGPTL5, ANKRD55, ANPEP, APOL3, ARHGAP24, ASIC3, ASIC4, ATP5F1D, B4GALNT2, BAHCC1, BATF, BHLHA9, BTG3, C1QTNF4, C7orf57, CABCOCO1,
CARD16, CCDC187, CCDC77, CD37, CD3G, CD40, CD5L, CDH5, CELF3, CFAP70, CHIA, CHRM1, CIBAR2, CIST1, CLEC12A, CLEC14A, CLEC4D, CLIC3, CNGA3, CNNM1, COL6A5, CPED1, CPN1, CSNK2A3, CSTF3,
CTAGE4, CYP26C1, CYSLTR1, DAZAP2, DEFA5, DUSP29, DUSP8, DUSP9, EGFLAM, ELMOD3, EPHA10, EXTL1, F5, FABP12, FAIM2, FAM240A, FAM240C, FHL5, FOXP2, FSCN2, GABRR2, GAD2, GALNT15, GBP6, GC,
GCM1, GCSAM, GDF7, GLRA3, GNRH1, GPD1, GPRC5A, GSTA2, H4C14, HAO2, HERC5, HES7, HOXB3, HPGDS, HRCT1, HS3ST2, HTR1F, IL2RG, INSM2, IRS2, ITIH2, KCNA2, KCNE1, KCNT1, KCNV1,
KIF12, LAIR1, LRRIQ3, MAB21L1, MAP3K7CL, MCM9, MGAM2, MMGT1, MRGPRX3, MROH2A, MRPL45, MSL3, MSX1, MXRA5, MYL4, NCF1, NEU4, NGB, NHERF4, NPIPB15, NPIPB9, NT5C1B, NXF2, NXPH3, OCEL1,
OCM2, OLFML2B, OOSP1, OPTC, OR10AG1, OR10G4, OR52N2, OXER1, PABPC1L2B, PAX2, PAX6, PCDHGB4, PDE3A, PDE6A, PDK4, PDYN, PGBDF, PKP1, PLAAT4, PON1, POU4F1, PPBP, PRKRA, PROC, PRRC2B,
PSD4, PTGDR2, PTX3, PXDC1, RCAN3, RELT, RGS9BP, RIOX1, RNF151, RSPO1, SAA4, SEPTIN12, SERAC1, SERPINA10, SFTPB, SH2D1B, SIX3, SLC22A24, SLC26A1, SLC36A2, SLC38A7, SPATA9, SPRR1B, SRPK3, STOML3,
TAS2R19, TBATA, TBX22, TDRD6, THAP1, THBD, THTPA, TIA1, TLR4, TLR8, TM4SF1, TMEM191B, TMEM71, TMEM72, TMEM88, TMIGD2, TNPO1, TRAT1, TREH, TULP2, VANGL1, VPS50, XCL1, ZNF195, ZNF662
